CPC006 VCAP 6H-y27632-4.0
Homo sapiens, Enrichr library LINCS L1000 Chem Pert

Set type: genes differentially expressed after treatment with a drug or compound
Resource: https://clue.io/

Up-regulated or higher (38):
ADO, ADRA1A, AKAP13, ARHGAP19, CAPG, CLCNKB, COPS8, DEFB1, DNMT1, ENDOU, ERAP1, FSD1, HOMER2, IL13RA1, IL16, INO80B, KCNJ5, KCNK15, MACF1, MBNL1, MPZL1, NPRL3, NUDT9, OSBPL7, POU3F2,
PPP2R5B, PRKCI, PRKX, PRR16, RAD50, RNF167, SFRP1, SOX11, SYNRG, TCF20, UBR7, ZNF629, ZXDC

Down-regulated or lower (33):
HNRNPL, ADGRB1, BABAM2, RETREG2, CPNE6, DDX17, ASGR2, LIPA, CNOT3, CDC14B, TIMELESS, DLGAP1, ERG, CCNC, TIPARP, BCAT1, CASP10, ENPP1, GP9, ACTN4, ARHGAP35, CNOT8, WASF3, FXR1, FPGS,
GALNT1, TOR1A, CA12, TMEM230, CD86, CYP51A1, PLXND1, BAHD1
